Organism: Homo sapiens
Source: Harmonizome dataset Carcinogenome Chemical Perturbation Carcinogenicity Signatures
Set type: small molecule perturbation
Association: gene-small molecule perturbation associations by differential expression of gene following small molecule perturbation
Measurement: gene expression by L1000 assay

Increased expression (26):
EPHB2, UBQLN2, NOTCH1, RPP38, HERC6, AMDHD2, CCNF, E2F2, SNAP25, KLHL21, TIAM1, PNKP, NUDT9, NR1H2, ECD, PRKCH, CCNE1, CHN1, ADRB2, TIMM17B, PCDHGA3, DDX10, SIPA1, LY6G6F-LY6G6D, CHAF1B,
KIFBP

Decreased expression (29):
- YME1L1 (YME1 like 1 ATPase)
- ST6GALNAC2 (ST6 N-acetylgalactosaminide alpha-2,6-sialyltransferase 2)
- ADI1 (acireductone dioxygenase 1)
- BNIP3 (BCL2 interacting protein 3)
- OXA1L (OXA1L mitochondrial inner membrane insertase)
- CASP7 (caspase 7)
- LDHD (lactate dehydrogenase D)
- CCNB2 (cyclin B2)
- COG2 (component of oligomeric golgi complex 2)
- ABCF1 (ATP binding cassette subfamily F member 1)
- C2CD5 (C2 calcium dependent domain containing 5)
- ITFG1 (integrin alpha FG-GAP repeat containing 1)
- DNM1L (dynamin 1L)
- TMEM45A (transmembrane protein 45A)
- CCDC86 (coiled-coil domain containing 86)
- EDEM1 (ER degradation enhancing alpha-mannosidase like protein 1)
- TUBB6 (tubulin beta 6 class V)
- RBM15B (RNA binding motif protein 15B)
- FBP1 (fructose-bisphosphatase 1)
- LSM5 (LSM5 homolog, U6 small nuclear RNA and mRNA degradation associated)
- CTC1 (CST telomere replication complex component 1)
- GTF2H3 (general transcription factor IIH subunit 3)
- CDC20 (cell division cycle 20)
- M6PR (mannose-6-phosphate receptor, cation dependent)
- PRR11 (proline rich 11)
- RNASE2 (ribonuclease A family member 2)
- CNDP2 (carnosine dipeptidase 2)
- TFF2 (trefoil factor 2)
- CHIC2 (cysteine rich hydrophobic domain 2)

Gene list: CRCGN014_HEPG2_24H:M09
2-(chloromethyl)pyridine.hcl 39.4 um perturbation at 24 h in HEPG2 (Carcinogenome)
